Organism: Homo sapiens
Source: Enrichr library L1000 Kinase and GPCR Perturbations
Set type: genes differentially expressed after knockdown, knockout, mutation or overexpression of the named gene
Resource: https://clue.io/

Up-regulated or higher (300):
AAGAB, AAK1, ACR, ACSL6, ACVR1B, ADCY6, ADGRV1, AKAP6, ALX3, AP2S1, AP3S2, APOOL, ARFGEF2, ARMCX4, ASCL3, ASIC1, ASIC4, ATAD3A, ATAT1, ATP13A1, ATP5MC2, B3GALT1, BAZ2A, BBIP1, BEST1,
BIN3-IT1, BMP1, BRAP, BRD8, BTN2A3P, C13ORF41, C14orf93, C17orf75, C3orf18, C3orf36, CADM4, CASS4, CBLB, CCDC28B, CCDC30, CCDC85B, CCIN, CDC14A, CDH15, CDK7, CDKL2, CFAP410, CLCN2, CLCN5, CLCNKB,
CLDN11, CLDN17, CLUL1, COLQ, COMMD9, COPS7B, COPZ1, COQ8A, COX10, CPNE7, CRNKL1, CRTC1, CRYBB2P1, CSDC2, CTDSPL, CTIF, CYLC1, DCAF1, DDX23, DGKQ, DKFZP434A062, DLEC1, DNAJB12, DRD2, DSTYK,
DVL3, ECE2, ECEL1, EHMT2, EIF2B5, EPB41L5, EPM2A, EPPIN, ERGIC3, EXT2, F2RL2, FAM204A, FANCF, FASTK, FAXDC2, FBXO22, FBXW10B, FFAR3, FLJ11710, FLJ20712, FOXN3-AS2, FPGS, FSTL4, FZR1, GABARAPL3,
GABRA3, GCNT4, GJA8, GLP2R, GNAO1, GOLGA2P5, GOLGA6A, GOLGA8G, GP9, GPR173, GPR85, GRM4, H2BC15, HCG4B, HECW1, HEMK1, HEXA, HEXA-AS1, HNF1A, HPS1, HRH4, HUWE1, IFNA1, IFNA21, IFT122,
IL17A, IL21, IL23A, IL36A, IP6K1, IQCH, ITPR2, ITSN2, IZUMO4, KCNAB3, KCNMB3, KCTD3, KLF12, KLHL25, KRT19P2, KRT37, KRTAP1-3, KRTAP2-4, L3MBTL1, LARS2, LIN7C, LINC00574, LINC00588, LINC00652, LINC02249,
LINC03124, LMF2, LMTK1, LOC100131532, LOC282997, LOC729164, LRRTM2, LSM14B, MAGEC3, MAPK4, MED14, METTL2B, MIOS, MIR600HG, MKRN3, MMP24, MNMIP1, MOS, MPIG6B, MSH6, MYBPC3, MYO9B, N4BP2L2-IT2, NDUFA2, NEU2,
NFKBIL1, NKX6-1, NOD1, NOS1, NOVA2, NOX3, NPRL3, NPVF, NPY2R, NTRK3, NXPH3, OPA1, OR11A1, OR12D2, OR1A1, OR1A2, OR1D2, OR2B6, OSBP2, P2RX2, PACC1, PACS2, PARD6B, PAX4, PAX5,
PCBP2, PDCD6, PDE1C, PDE3A, PDE7B, PDE8A, PDGFA, PDX1, PDZD7, PGAP6, PHF3, PIK3C3, PITX3, PLEKHG3, PLP2, PLSCR2, POMT2, PPARA, PPIL2, PRKAA2, PRKAR1B, PRO2964, PSG11, RAB27B, RAD54L2,
RAP1GAP, RASGRP2, RGS14, RLBP1, RND3, RNF114, RNF122, RNF123, RNF40, RPL31, RPL37, RPL7, RPS13, SCARB1, SCMH1, SCN10A, SEC24C, SEMA7A, SEPTIN4, SGCA, SGCD, SHANK2, SIGLEC5, SKIC8, SLC12A3,
SLC14A2, SLC1A5, SLC25A30, SLC28A1, SLC35F5, SLC38A12, SLC5A4, SLC6A2, SNTG2, SNX1, SOCS7, SP2, SPAM1, SQSTM1, STOML1, SZT2, TAF7L, TAOK2, TAS2R14, TBX2, TMEM120B, TMEM50A, TOP1, TRAPPC9, TRIM10,
TRIM44, TRIM48, TRPM3, TSC1, TTLL1, TUSC2, U2SURP, UBXN6, USP29, WDTC1, WNT11, WNT8B, ZBTB3, ZFHX2, ZHX3, ZIC4, ZKSCAN3, ZKSCAN8, ZNF223, ZNF335, ZNF385D, ZNF493, ZNF614, ZNF629, ZSWIM1

Down-regulated or lower (300):
ABCB8 ABCD2 ABCD4 ABCG5 ABT1 ACHE ACKR2 ADAM17 ADAM2 ADAM8 ADCK2 ADCYAP1R1 ADM ADRA1D AGXT ALKBH4 AOC2 AP4M1 APAF1 ARF6 ARHGDIG ARHGEF15 ARL4C ARL4D ASMT
ATP6V0A2 AVPR2 AZGP1P1 BIRC5 BNIP3 BRCA2 BRD7P3 C22orf46P CACNA1E CAT CCHCR1 CD300C CD4 CDC25A CDC25C CDH8 CDK13 CDK5R2 CDKN2D CENPM CENPT CEP164 CFL1 CHERP CHRM4
CHRNA6 CHRNB3 CLDN14 COPS7A COPS8 COQ8B CPEB3 CRHR2 CSPG5 CYP2U1 DCLRE1B DCTN5 DDR1-DT DDX47 DIO2 DMP1 DNM2 DPY19L1 DRAP1 DUSP14 ECH1 EDEM3 EED EEF1G ELAC2
ENTPD5 ETV2 ETV3 EXOC5 EYA3 FAAP24 FAM124B FASTKD4 FBXO41 FERRY3 FETUB FGD2 FGF22 FH FICD FLJ11292 FOXD2 GABRG2 GABRQ GART GAS2L1 GBX2 GCGR GEMIN7 GLE1
GNAS GNPTAB GOLGA1 GPD2 GPR4 GRIK1 GRM6 GRM7 GRTP1 GTF2E2 GUCY1A2 GUCY2D H3-4 HCN4 HOXA2 HS6ST1 HTR7 HUS1 HYAL4 IDE IFNA6 IL12RB1 IL6R IL9 IL9R
INPP1 INSRR IRAK3 IRGC KCNB2 KCNC4 KCNJ14 KCNJ9 KCNK13 KCNK7 KDM4D KIR2DL1 KIR2DL4 KIR3DX1 KISS1 KLHL18 KLHL20 KLRA1P KRT76 KRT84 LCOR LILRA1 LIMK1 LLPH LOC100127972
LOC100130331 LOC100130354 LOC100287483 LOC100507164 LRRC8E LY6G6E LYZL6 MAP3K9 MCF2 MCPH1 METTL5 MIR9-1HG MLX MPC2 MRPL24 MRPS12 MSH4 MSR1 MTHFSD MTMR10 MTMR6 MUS81 MYBL2 MYH15 NAAA
NCLN NEURL1 NEUROD2 NOL12 NOP14-AS1 NPDC1 NPTX2 NR6A1 NUDT2 OR10C1 OR1E1 OSTM1 OTOF PAK1 PAK4 PBOV1 PDGFB PDPN PFKFB4 PHF24 PIAS2 PLEKHA5 PLLP POLR2J4 POU3F4
POU5F1B POU5F1P3 POU5F1P4 PPP1R37 PPP2R5A PPP2R5E PPP5C PRDM10 PRDM9 PRKN PTGER3 PVT1 RAB4B RAD51 RAD51B RALGAPA1 RAP2B RBBP9 RGS12 RGS6 RGSL1 ROBO3 ROM1 RORB RPGRIP1
RPL17 RPL30 RPL39 RPS14 RPS23 RPS24 RPS2P45 RPS3A RREB1 RTL8A SAGE1 SCGB1D1 SENP6 SESN1 SH2D1A SLC25A11 SLC25A44 SLC26A1 SLC8A1 SMPD3 SMURF1 SPATA31F2P SRF STAM2 SYNCRIP
TADA2A TAF6 TAF9B TAP2 TAT TBR1 TBX1 TLR4 TMEM143 TMEM248 TNFRSF8 TNFSF9 TNIP2 TNIP3 TNNI3K TP53AIP1 TRBV10-2 TREX2 TRIM15 TRIM36 TRMO TSPY1 TTC21B TUB UBE2A
UCHL5 UCP1 USP22 USP33 UTF1 VAV1 VEZT XCR1 XRCC3 YWHAH-AS1 ZBTB1 ZC3H7B ZCCHC4 ZFR2 ZKSCAN5 ZNF180 ZNF324B ZNF391 ZNF394 ZNF442 ZNF510 ZNF576 ZNF821 ZP2 ZSCAN32

Set: NEK2 knockdown 96h HCC515
